Gene set: AC-29-ZR23_0.01uM
Species: Homo sapiens
Database: Harmonizome dataset NIBR DRUG-seq U2OS MoA Box Gene Expression Profiles
Description: Dose=0.01uM, Nicotine, Nicotinic alpha7 Partial Agonists targeting CHRNA3, CHRNB4 (Novartis, 89594)
Link: https://pubchem.ncbi.nlm.nih.gov/compound/89594
Set type: drug perturbation
Association: gene-drug perturbation associations by differential expression of gene following drug perturbation
Measurement: gene expression by RNA-seq

Increased expression (7):
- FKBP1A (FKBP prolyl isomerase 1A)
- VIM (vimentin)
- RPL27A (ribosomal protein L27a)
- ANAPC11 (anaphase promoting complex subunit 11)
- RPL37 (ribosomal protein L37)
- GPX4 (glutathione peroxidase 4)
- LGALS3BP (galectin 3 binding protein)

Decreased expression (1):
SERINC1
